Organism: Homo sapiens
Source: Harmonizome dataset Carcinogenome Chemical Perturbation Carcinogenicity Signatures
Set type: small molecule perturbation
Association: gene-small molecule perturbation associations by differential expression of gene following small molecule perturbation
Measurement: gene expression by L1000 assay

Increased expression (43):
SPAG4 CLNS1A IGHMBP2 ID2 PKN1 BRD2 SPA17 AAMDC PMAIP1 DDX10 ALG8 RPP38 GARRE1 SNAP25 NARS2 TXNL4B TYW1 TWSG1 MNS1 EMSY DEAF1 SATB1 THAP12 TMEM231 TTC12
UVRAG SNW1 CHD8 RESF1 DDR1 PGAP2 PRRC2A NAV3 SF3A3 ELP4 CCT6B FOXJ1 PLAAT4 AGK ZNF195 CTR9 KDM7A RRBP1

Decreased expression (63):
- DERA (deoxyribose-phosphate aldolase)
- DYNLT3 (dynein light chain Tctex-type 3)
- ACOT9 (acyl-CoA thioesterase 9)
- MRPS16 (mitochondrial ribosomal protein S16)
- DNAJA3 (DnaJ heat shock protein family (Hsp40) member A3)
- PGAM4 (phosphoglycerate mutase family member 4)
- COG7 (component of oligomeric golgi complex 7)
- PMM2 (phosphomannomutase 2)
- ANXA2 (annexin A2)
- GHITM (growth hormone inducible transmembrane protein)
- MSMO1 (methylsterol monooxygenase 1)
- CHMP4B (charged multivesicular body protein 4B)
- P4HA1 (prolyl 4-hydroxylase subunit alpha 1)
- HPS6 (HPS6 biogenesis of lysosomal organelles complex 2 subunit 3)
- NDUFB8 (NADH:ubiquinone oxidoreductase subunit B8)
- RGS2 (regulator of G protein signaling 2)
- ASCC1 (activating signal cointegrator 1 complex subunit 1)
- AVPI1 (arginine vasopressin induced 1)
- OSTM1 (osteoclastogenesis associated transmembrane protein 1)
- PAM16 (presequence translocase associated motor 16)
- SEC24C (SEC24 homolog C, COPII component)
- MVP (major vault protein)
- RAB32 (RAB32, member RAS oncogene family)
- MMS19 (MMS19 cytosolic iron-sulfur assembly component)
- NTAN1 (N-terminal asparagine amidase)
- TMCC1 (transmembrane and coiled-coil domain family 1)
- GDPD3 (glycerophosphodiester phosphodiesterase domain containing 3)
- SLC25A28 (solute carrier family 25 member 28)
- ATP6V1E1 (ATPase H+ transporting V1 subunit E1)
- KCNK2 (potassium two pore domain channel subfamily K member 2)
- SLC29A3 (solute carrier family 29 member 3)
- PRDX4 (peroxiredoxin 4)
- PPP3CB (protein phosphatase 3 catalytic subunit beta)
- LRCH3 (leucine rich repeats and calponin homology domain containing 3)
- FXYD6-FXYD2 (FXYD6-FXYD2 readthrough)
- CASD1 (CAS1 domain sialic acid O acetyltransferase 1)
- FBXW4 (F-box and WD repeat domain containing 4)
- PPP4C (protein phosphatase 4 catalytic subunit)
- PADI3 (peptidyl arginine deiminase 3)
- HIRIP3 (HIRA interacting protein 3)
- ALDH18A1 (aldehyde dehydrogenase 18 family member A1)
- BTAF1 (B-TFIID TATA-box binding protein associated factor 1)
- RPS29 (ribosomal protein S29)
- MYO9A (myosin IXA)
- ZNF500 (zinc finger protein 500)
- RPS12 (ribosomal protein S12)
- CARHSP1 (calcium regulated heat stable protein 1)
- MPHOSPH8 (M-phase phosphoprotein 8)
- VKORC1 (vitamin K epoxide reductase complex subunit 1)
- ACKR3 (atypical chemokine receptor 3)
- VAMP5 (vesicle associated membrane protein 5)
- SMPDL3A (sphingomyelin phosphodiesterase acid like 3A)
- ENTPD7 (ectonucleoside triphosphate diphosphohydrolase 7)
- DDX50 (DExD-box helicase 50)
- NABP2 (nucleic acid binding protein 2)
- PARN (poly(A)-specific ribonuclease)
- MMP13 (matrix metallopeptidase 13)
- MBL2 (mannose binding lectin 2)
- MBNL3 (muscleblind like splicing regulator 3)
- WHRN (whirlin)
- COX7A2 (cytochrome c oxidase subunit 7A2)
- HSF2BP (heat shock transcription factor 2 binding protein)
- SLC25A16 (solute carrier family 25 member 16)

Gene set: CRCGN015_MCF10A.WT.HP_24H:H06
DMBA 11.11 um perturbation at 24 h in MCF10A.WT.HP (Carcinogenome)
